Organism: Homo sapiens
Source: BioGRID ORCS
Library: Brunello (human) (CRISPRn, knockout, Cas9)
Format: Pool, positive and negative selection
Genes scored: 18884
Analysis: MaGeCK
Hit criterion: Score.2 (FDR) < 0.05 OR Score.4 (FDR) < 0.05
Study: Manzano M (2018), PMID 30111820

Hits (264):
ANAPC11, TANGO6, SNRPD3, TWNK, GPN2, RPS18, PHF5A, RPL6, RPL8, MCL1, DUT, RNF113A, RPL31, HSPA5, PRIM1, RPL17-C18orf32, NOL10, RPL23A, RPS10, TIMM10, RPLP0, CENPM, RPS6, SFPQ, FAU,
RACK1, TICRR, DUX4, BUB3, CCT7, RPL35A, RPL13, MAT2A, PHB2, POLR3K, IMP3, CDC37, SPDYE6, RPS9, RPS8, NOP53, PSMA5, POLR2I, RASA4, RPS19, EIF2B3, RNPC3, ARMC7, ATP5F1D, PHAX,
EXOSC4, RPS20, RANGAP1, RPL3, RPL34, RPL18, MRPS16, HAUS5, CCND2, TRMT112, RAD9A, TAF6, MRPL41, RPL19, NOP56, RPP21, NSL1, RPS14, CHCHD1, SNRPF, DONSON, EIF2S3, LTO1, HSPA8, PSMB4,
EIF6, MAD2L2, GART, EP300, CDK1, CDT1, PLK1, PPP1R15B, MRPL57, POP7, USP39, CIAO1, PSMA7, POLD2, RPS3A, KPNB1, YKT6, DCAF1, SRSF1, POLR2L, ZNF626, GTPBP4, HAUS7, PSMA6, ALDOA,
RPS17, PREB, FDX2, PCNA, RPL35, UQCRC1, LUC7L3, MTREX, CFAP298, ARPC4, ATP6V0D1, GNL3L, SF3A1, RPS11, SPDYE2B, POMZP3, PSMB7, AGAP4, SF3B5, TUBB, MARCHF5, NLE1, NOP2, TCP1, CGB3,
EIF4E, PRPF8, MEPCE, HMGCR, TAF1C, PRMT1, RPSA, PPP1R11, GNB2, DDX23, RPS4X, ELL, NUS1, RPS16, CENATAC, DHFR, SMG1, RPS13, RPL9, EEF1A1, SRSF2, LRRC37A, RAD52, DDX27, CCDC28A-AS1,
MRPS34, SNRNP25, VCP, DTYMK, RPS5, RPL7A, MDM2, TUT1, CCT6A, RPL17, GFER, RPL21, ACTR2, MED11, 729574, GLRX5, EIF3I, EXOSC8, ATP6V1G1, TXN, CEP85, NPIPB3, ZNHIT2, ANAPC1, UPK3BL1,
SPDYE2, CNOT1, XRN2, MARS1, CCT4, EIF4A3, GIPC1, ALG1L2, HEMK2, GAR1, BCL2L2-PABPN1, LSM12, RPL36, SF3B3, TUBG1, LSM2, ZCRB1, RPL32, PRELID1, RPL18A, CDCA8, TERF2, ZCCHC8, NOL8, EXOSC6,
CDC27, GALNT13-AS1, CTR9, NUP155, DPH2, ATP6V0B, DNTTIP2, PSMB1, ISCA2, MEN1, TUBA1B, CLSPN, LIN52, CADM3, SF1, CHD4, SMU1, TEDC1, POLR1D, CCNA2, BRCA1, SS18L2, COX17, CFLAR, STEEP1,
TPI1, HNRNPC, HSPE1, GPI, TIMELESS, BANF1, SBDS, POLR2F, RPL10, TUBGCP3, MYBBP1A, SLC7A6OS, TP53RK, PSMD3, INTS11, TARS2, BARD1, RPS7, DGCR8, PMPCA, PRPF19, DNLZ, BIRC5, RPS29, NHP2,
PAICS, TPR, PES1, UTP20, MISP3, ZPR1, SINHCAF, RBX1, NOP14, IARS2, TRRAP, MRPS12, U2AF1, CIAO3

Screen: Cell-essential and growth restrictive genes in VG-1
Genes with a significant Mageck neg score are cell essential in the VG-1 cell line|Genes with a significant Mageck pos score are growth restrictive in the VG-1 cell line
Cells: VG-1 (Primary Effusion Lymphoma Cell Line)
Setup: Timecourse, 14 Days
Phenotype: cell proliferation
